Organism: Rattus norvegicus
Source: Enrichr library Aging Perturbations from GEO
Set type: genes differentially expressed between older and younger samples
Resource: http://www.ncbi.nlm.nih.gov/geo/

Up-regulated or higher (389):
Acan, Acta2, Actb, Actc1, Actg1, Actg2, Aebp1, Ahnak, Akt1, Anapc5, Ankrd1, Anxa1, Anxa2, Anxa5, Anxa6, Ap2m1, Ap2s1, Ap4s1, Apoe, Aprt, Arf1, Arf4, Arf5, Arf6, Arl1,
Arpc1b, Arpc4, Aspn, Basp1, Bax, Bclaf1, Bgn, Bhlhe41, Bsg, Btg2, C1qtnf6, C1r, C1s, Calm1, Calm2, Calr, Calu, Camk2b, Cap2, Capn2, Capn6, Capns1, Cav1, Cavin3, Ccl2,
Cd151, Cd59b, Cd63, Cd81, Cdipt, Cdk4, Cebpb, Chrna1, Chrnd, Chrng, Churc1, Cltc, Clu, Cnn1, Cnn3, Col12a1, Col1a2, Col3a1, Col5a1, Col5a2, Comp, Copb2, Copz1, Copz2, Crabp2,
Crip2, Crispld2, Crtap, Csrp1, Csrp2, Csrp3, Ctsb, Ctsd, Ctsl, Ctss, Cxcl13, Dad1, Dbn1, Dclk1, Dcn, Ddah1, Ddx3x, Des, Dnm1, Dnm3, Dusp1, Dynll1, Ece1, Eef1a1, Eef1g,
Eef2, Egr1, Eif3b, Eif3d, Eif4a2, Eif4e2, Eif4g2, Elob, Emp1, Eno1, Ercc1, Errfi1, Fabp5, Fblim1, Flnc, Fmod, Fn1, Fos, Frmd6, Fstl1, Fth1, Ftl1, G6pd, Gaa, Gabarap,
Gabarapl2, Gadd45a, Gda, Gdi2, Gja4, Gnai2, Gnas, Gnb2, Gng10, Gpc1, Gpx7, Grb10, Grina, Hdlbp, Hnrnpab, Hnrnpk, Hsp90aa1, Hsp90ab1, Hspa8, Hspb1, Ibsp, Ifitm3, Igf1, Igfbp6, Il33,
Itga7, Itgb1, Junb, Jup, Kank2, Klf4, Klf6, Klk1, Lamc1, Lamp1, Lbp, Lgals1, Lgals3, Litaf, Lmna, LOC100361259, LOC100363434, Rps24l7, LOC687048, Stmp1, Rpl23a-ps20, Lox, Loxl1, Lrrc59, Ltbp1,
Lyz2, Map1lc3a, Mfge8, Mgst2, Mif, Mmp14, Mmp2, Morf4l2, Mrfap1, mt-Co1, mt-Nd5, Mt1a, Mt2, Myadm, Mycbp2, Myf6, Myh3, Myl12a, Myl4, Myl6, Myl6b, Myog, Nckap1, Nedd4, Nek7,
Nes, Ninj1, Nme2, Nucb1, Oaz1, P3h4, P4ha1, P4hb, Nupr1, Paics, Papss1, Papss2, Pcolce, Pde4b, Pdia3, Pdlim1, Pdlim4, Pdpn, Pdyn, Pea15, Pfn1, Pgam1, Phb2, Pitpna, Pkm,
Plagl1, Plat, Plau, Plaur, Plec, Plin2, Plod1, Plod2, Plod3, Plpp1, Pmepa1, Pomp, Postn, Ppia, Ppib, Ppp2r1a, Prdx1, Prdx2, Prkar1a, Prnp, Pros1, Prr13, Prss35, Psmb1, Psmc1,
Psmc5, Psmd11, Ptgfrn, Ptgs2, Ptma, Ptn, Ptov1, Ptp4a1, Pttg1ip, Rab11fip3, Rab11fip5, Rab12, Rab6a, Rabac1, Rap1b, Rcn3, Reln, Rpl12l2, Rhob, Rhoc, Rnase4, Rpl10, Rpl10a, Rpl11, Rpl12,
Rpl13a, Rpl14, Rpl15, Rpl18, Rpl18a, Rpl19, Rpl22, Rpl23, Rpl24, Rpl26, Rpl27, Rpl27a, Rpl28, Rpl29, Rpl3, Rpl31, Rpl35, Rpl37, Rpl41, Rpl8, Rplp0, Rplp2, Rps11, Rps12, Rps15a,
Rps16, Rps18, Rps19, Rps2, Rps21, Rps26, Rps27a, Rps29, Rps3a, Rps4x, Rps5, Rpsa, Rrad, RT1-Da, Runx1, S100a10, S100a4, Scd, Sdc4, Sdcbp, Sec61a1, Sec61b, Serpine1, Serpinh1, Slc29a1,
Slc3a2, Slc7a5, Snrnp70, Snrpel1, Sparcl1, Spon1, Sqstm1, Srpx, Ssr3, Ssr4, Sult5a1, Tagln, Tgfb3, Thbs4, Thy1, Timp1, Timp2, Tmbim6, Tmed10, Tmed2, Tmem214, Tmem47, Tmsb10, Tmsb4x, Tnc,
Tnn, Tnnt2, Tnnt3, Tomm20, Tomm6, Tpm3, Tpm4, Trim54, Tsc22d1, Tspan3, Tspo, Ttc3, Tuba1a, Tuba1b, Tuba1c, Tuba4a, Tubb5, Tubb2b, Twf1, Txnrd1, Uba52, Ubc, Ube2j2, Ubxn1, Use1,
Uso1, Usp19, Vat1, Vcan, Vcp, Vim, Vmp1, Xpnpep1, Yif1a, Ywhab, Ywhag, Ywhah, Ywhaz, Zfp36

Down-regulated or lower (210):
Cycs, Ndufc2, Lcp2, Ca2, Cbfb, Bglap, Sdha, Slc37a4, Mdh2, Pfkm, Ndufb8, Grn, Btg1, Idh2, Ckm, LOC499355, Atp5pd, Atp6ap1, Arsb, Atp5pf, Ca3, Ndufb9, Atp6v1d, Hadha, Atp2a1,
Ndufa5, Atp5pb, Col10a1, Atp6v1a, Nfkbia, Gal, Gstm2, mt-Nd1, Serpine2, Eln, Atp6v1c1, Cox8a, Ugt1a5, Atp1a2, Txnip, Vdac1, Cox6a2, LOC100366233, Mt3, Slc25a5, Suclg1, Ndufb2, Ndufb4, Pgam2, Gusb,
Ndufb10, Myl11, Ndufv2, Aldoa, Acp5, Rpl7a, Hba-a3, LOC100361879, Serping1, Cox6b1, Cox5a, Mgp, Cstb, Cxcl14, Pygm, Slc6a8, Ppp1r1a, LOC501503, Gpx3, Atp5f1a, Tcap, Mybpc1, Ckmt2, RGD1562409, mt-Nd2,
Gns, Nphp1, Ybx3, B2m, Uqcrfs1, Crp, Atp5f1e, Fabp3, Ldhb, Rack1, Lgals3bp, Ctsk, Rpl17, Rpl19l4, Mmp13, Col1a1, HBA1, Akr1a1, Ndufb3, Cdk18, Uqcrc2, Cyc1, Atp6v0c, Id2, Cox8b,
Cyba, Atp6v1b2, Gpx4, Acadm, Tpm1, Rps25, Myl3, Casq1, Hspb6, H19, Ndufab1, Cox7a2, Atp5mc2, Rsad2, Pgm1, Hbbl1, Ndufs6, Myh7, Myh4, Asph, Ak1, RT1-A, Ratnp-3b, Atp5mc1, Ubb,
Ndufc1, Rpl9, Cryab, Tpi1, Atp5po, Rpl39, Kiaa0040, Mdh1, Eno3, Acta1, Ptgis, Atp5f1d, Fcgrt, Pstpip1, Gpx1, Psap, mt-Co2, Rps14, Cst3, Cpe, Ptp4a2, Cfd, Mybpc2, Spp1, Pvalb,
mt-Cytb, Mmp9, Ndufs7, Pkia, Got1, Atp2a2, Atp1b3, Uqcr11, Slc25a3, Mpc1, Ccng1, Atp5f1c, Itm2b, Irf7, Fxyd1, Myl2, Spint2, RT1-CE12, Myl1, Slc25a4, Hbb-b1, Pth1r, Actn2, Slc25a11, Selenop,
Alas2, Cox4i1, Cacna2d1, Cox7a2l, Myh2, Mmp16, Coxfa4, Cox5b, mt-Co3, Ckb, Dapk2, Lpl, Pabpc4, Slc4a2, mt-Atp6, F2r, Tfrc, Slfn2, Myh1, Rpl17-ps1, Ndufa3, Tnnc2, mt-Nd4, Mcpt8l2, RT1-A2,
RT1-Cl, Atp5f1b, Tnni2, Myh6, RT1-T24-4, Gsto1, Ndufb6, Rpl3l, LOC499182, Ldb3

Gene set: Rat femur 7 weeks vs 53 weeks GDS509 aging:264
Study: GDS509
